Organism: Mus musculus
Source: Enrichr library RNAseq Automatic GEO Signatures Mouse
Set type: genes differentially expressed between conditions of a GEO RNA-seq study

Up-regulated or higher (250):
Grid2, Gm13040, Trip11, Yes1, Gm10132, Gm18537, Ceacam3, Dbndd2, Kif5b, Tasor, Gm10327, Syn3, Smim22, Usp17la, Plpp6, Fmr1, 4921513I03Rik, Itga4, Ebf3, Zfp518a, Gm37317, Gm19065, 1700001O22Rik, Fbxo43, A930033H14Rik,
Cimip3, Kcnj16, Rtl4, Lrrcc1, AA414768, Mis18bp1, Slc7a8, Hoxa2, Trpc5os, Gm3362, Gm43498, Cmah, Ifitm3, Trim27, Rasl11a, Abi3, Gabrb1, Elf1, Ppp1r13l, Gm15846, GM10800, Gm14494, Gm1980, Nrn1l, Gm17132,
Bche, Cnrip1, Btnl9, Fam167a, Hecw1, Slc45a4, Gm16103, Gm7336, Dcx, Gm13378, H3c1, Tcf7l1, Glis1, Rnf38, Unc93b1, Bcl9l, Tm6sf2, Chchd10, Slc22a19, Zfp280d, 4930444P10Rik, Grap2, Zscan10, Glns-ps1, Gm6736,
Gm10297, Gm4962, Rasgrf1, Zfp638, Lsamp, Csnk2a1-ps3, Ube3a, A330044P14RIK, Pramel31, Ybx1, Ikzf2, Acox1, Xkrx, Zyx, Samd4, mt-Nd3, Rpl15-ps3, Gm9800, Sf3a2, Lrrtm2, Gm20518, Zfp968, Brca2, Csmd2, Mki67,
Nbeal1, mt-Atp6, Gm6767, Cntln, Prss3b, Popdc3, Tbx18, Ppp1r37, Gm15427, Creb3l3, Boc, Vma21, Gm12106, Eng, Ythdf3, Zfp92, AW822252, Src, Cimip2a, Tpr, Rrad, Gm12033, Lypd5, Hoxc4, Gm8038,
Nopchap1, Sez6l, Jmjd1c, Iqch, Knl1, Tut4, mt-Co2, Fsd1l, Pcm1, Trpa1, Lrif1, Aatk, Obox4-ps24, Pgk1-rs7, Cdc42ep2, Tacr1, Gapdh-ps16, D130043K22Rik, Rb1cc1, Zfp385a, Ccdc34, Kansl1l, Smc4, D7Ertd443e, Ranbp2,
Mgat4b, Gm2237, Ogn, Amhr2, Lnx2, 2300009A05Rik, Fam171a2, Dnali1, BC005561, Rpl3-ps1, Shc4, Zfp541, Srebf2, Tlr4, Gm6793, Cers1, Scarf1, Ms4a4b, Zc3h6, Hmga1b, Pramel52-ps, Prkd1, Gm15455, Gm6254, Rps8-ps3,
Shroom1, Gm5111, Gm12712, Sulf2, Ccne2, Zkscan17, Phip, Atp5f1e, Gm3411, Gm9027, Gm21032, Rock1, Nipbl, Ap1s2, Rpl36-ps12, Gm18306, Cnot11, Rpl5-ps2, Lrrc32, Nanp, Sp2, Sorbs2, Fcho2, Gm12537, Lrfn4,
Ubc, Cyp4f39, Rpl28-ps1, Coro6, Rpl31-ps8, 9930111J21Rik2, Gm12112, Zfp654, GM20671, Zfp813-ps, Fndc3a, Gm8319, Enah, Azgp1, 7530428D23Rik, Cntn3, Gabpa, Ccar1, Npas1, Carm1, Zic3, Cd33, Zfp729b, Rpl30, Gcc2,
Zfp319, Lrrc8a, Erbin, Sppl3, Add2, Trhr, 6030445D17Rik, Zfp750, Smarca5, Zmiz1, Gm10476, Gm5559, Rpl28, Pdlim1, Sall1, mt-Atp8, Zic2, Tymp, Tab2, Cyb5r4, Ccdc88a, Plek, Sult2a8, Rfx2, Gm12774

Down-regulated or lower (250):
4933406P04Rik, Abcd3, Abcf1, AC123873.1, Ace, Acin1, Acot13, Acot4, Acot6, AI481877, Ankdd1b, Ankef1, Anxa11, Apex1, Apobr, Arhgap11a, Arhgdib, Arpp21, Art3, Avil, Awat2, B130006D01Rik, Baz1b, BC029722, Becn1,
Bfsp2, Bhmt, Bloc1s2, Brd9, Brix1, Capn3, Card9, Ccl28, Cct5, Cd8a, Cd93, Cdk15, Cdk2ap1rt, Celf6, Cep19, Cep250, Ces1g, Cfap161, Cfap46, Chrnb1, Clec2h, Cnnm1, Cp, Cphx1, Cpne9,
Csf3r, Ctr9, Cxcr6, D130007C19Rik, Dand5, Ddx27, Ddx6, Decr1, Dnajb6-ps, Echdc3, Ecscr, Efemp1, Efemp2, Eif3h, Eif4a-ps4, Eif4ebp3, Exoc3, Fam174c, Fam220-ps, Fat2, Fbxo22, Fgl1, Flt3l, Gal3st2c, Gdf1,
Gje1, Glt1d1, Glt8d2, Gm10644, Gm11543, Gm11687, Gm12161, Gm12338, Gm12696, Gm12734, Gm13204, Gm13237, Gm13577, Gm13680, Gm14504, Gm14822, Gm15387, GM15440, Gm15452, Gm15610, Gm16477, Gm16867, Gm17833, Gm17893, Gm18609,
Gm20431, Gm20474, Gm20482, Gm20605, GM20721, Gm21854, Gm28635, Gm28882, Gm29793, Gm3298, Gm4202, Gm4204, Gm43110, Gm43191, Gm4366, GM43796, Gm4779, Gm5251, Gm527, Gm5619, Gm5837, Gm5989, Gm6055, Gm6311, Gm6741,
Gm6863, Gm6882, Gm7285, Gm7890, Gm8203, Gm8463, Gm8818, Gm9320, Gm9974, Gpbar1, Gpr18, Gsdmcl2, Gypc, H1f1, H4c17, Hdac10, Hnrnpc, Hoxd13, Hsd17b1, Hspa9, Il17rb, Il1a, Incenp, Ints13, Kcnab1,
Kdm5a, Kif22, Kl, Klre1, Kpna2-ps, Kri1, L1td1, Las1l, Lrrc75b, Lrrfip2, Lyn, Macf1, Mapk12, Mcoln3, Mfap1a, Morc2b, Mroh5, Msantd5f10, Msh6, Msx3, Myom2, Necab1, Nherf4, Nipal1, Nmrk1,
Odad4, Ott, Pde6b, Pdgfb, Pes1, Pfdn6, Pfn4, Pigh, Pkm, Pla2g4b, Pnp2, Pole3, Pou5f1, Ppih, Ppp1r3e, Prdm8, Prodh2, Prss30, Prxl2a, Ptpn23, Rabepk, Ramp2, Rbm17, Rbm6-ps1, Rer1,
Rhox10, Rpl10a-ps1, Rpl15, Rpl7, Rpl9-ps6, Rps12-ps26, Rps15a-ps7, Rps24, Rps27a-ps2, Rps3, Rpsa, Rspry1, Safb, Samd13, Scrt2, Scx, Sema6b, Serpinb9, Sgms1, Siglech, Slc10a1, Slc24a1, Slit1, Smad9, Smtnl1,
Sncg, Snw1, St3gal4, Stk25, Swi5, Syp, Tbc1d8, Tk2, Tnfaip8l2, Tnfsf13, Tnxb, Top1mt, Tsnax, Tzmp1, Ufc1, Utp3, Vil1, Vill, Vpreb1a, Washc2, Xrra1, Zdhhc14, Zfp133-ps, Zfp9, Zfyve19

Gene set: Spen Rna-Mediated Retrovirus Chromosome GSE131373 1
Study: GSE131373
